# CPC006 A375 24H-BRD-K31342827-12.12

Organism: Homo sapiens
Source: Enrichr library LINCS L1000 Chem Pert
Set type: genes differentially expressed after treatment with a drug or compound
Resource: https://clue.io/

Up-regulated or higher (86):
NAXD, BTF3P11, PSMD10, RRS1, NR0B2, CDK4, GATAD1, PRELP, DKC1, HUS1, BIN1, WSB1, COTL1, CLTA, CDC45, DGCR6L, DCAF6, STK10, KCNK5, GUCY1B1, CORT, AFF1, DCAF11, ELOVL6, CYP4A11,
CBFA2T2, GGA2, LILRB3, DLGAP4, JPT2, SLCO5A1, BATF, NOTCH1, CHMP4A, FAM53C, CD24, NOLC1, NR0B1, DSG2, CYSLTR2, FYN, CBLL1, CLPX, FSHB, DUSP3, CNOT4, ITGAE, GUCY1B2, YRDC, NRP1,
EDA, ANKRD34C, TENT4A, RGS9, GMNN, MX2, IPO7, FGFR2, SKIC2, MLLT11, H2AC11, C6orf62, GFPT1, NRSN2, CHRNA2, KLHL20, ACBD3, APOE, GAPDH, CIZ1, FAM90A1, HNF4G, CEP85, CBX3, CACYBP,
TFAP2A, CCDC177, EP400, GNL3L, PRPF40A, NRTN, PTK2B, MAP4, SLC27A3, NR1H2, ARHGAP28

Down-regulated or lower (147):
- ACOT13 (acyl-CoA thioesterase 13)
- CES3 (carboxylesterase 3)
- HNRNPH3 (heterogeneous nuclear ribonucleoprotein H3)
- BIRC3 (baculoviral IAP repeat containing 3)
- DKFZP434A062 (uncharacterized LOC26102)
- ANKRD27 (ankyrin repeat domain 27)
- GTF2H3 (general transcription factor IIH subunit 3)
- LSR (lipolysis stimulated lipoprotein receptor)
- ATP5MJ (ATP synthase membrane subunit j)
- COCH (cochlin)
- NPRL3 (NPR3 like, GATOR1 complex subunit)
- HSPB1 (heat shock protein family B (small) member 1)
- CYP2D6 (cytochrome P450 family 2 subfamily D member 6 (gene/pseudogene))
- GPX7 (glutathione peroxidase 7)
- APPBP2 (amyloid beta precursor protein binding protein 2)
- ARHGAP26 (Rho GTPase activating protein 26)
- PHKG2 (phosphorylase kinase catalytic subunit gamma 2)
- CDKL5 (cyclin dependent kinase like 5)
- CLN5 (CLN5 lysosomal BMP synthase)
- CDH18 (cadherin 18)
- CCKAR (cholecystokinin A receptor)
- BLCAP (BLCAP apoptosis inducing factor)
- ATF7IP (activating transcription factor 7 interacting protein)
- PSME2 (proteasome activator subunit 2)
- CDC14A (cell division cycle 14A)
- GPR25 (G protein-coupled receptor 25)
- CNNM3 (cyclin and CBS domain divalent metal cation transport mediator 3)
- KCNQ3 (potassium voltage-gated channel subfamily Q member 3)
- ARID1A (AT-rich interaction domain 1A)
- CD47 (CD47 molecule)
- LYRM1 (LYR motif containing 1)
- GTF3C2 (general transcription factor IIIC subunit 2)
- ACSBG1 (acyl-CoA synthetase bubblegum family member 1)
- CD69 (CD69 molecule)
- CFLAR (CASP8 and FADD like apoptosis regulator)
- EPHA3 (EPH receptor A3)
- TIMM17B (translocase of inner mitochondrial membrane 17B)
- GPATCH3 (G-patch domain containing 3)
- EIF4G1 (eukaryotic translation initiation factor 4 gamma 1)
- ADGRB3 (adhesion G protein-coupled receptor B3)
- IL27RA (interleukin 27 receptor subunit alpha)
- BCLAF1 (BCL2 associated transcription factor 1)
- FDFT1 (farnesyl-diphosphate farnesyltransferase 1)
- WASF3 (WASP family member 3)
- PRUNE1 (prune exopolyphosphatase 1)
- KCNA6 (potassium voltage-gated channel subfamily A member 6)
- CD63 (CD63 molecule)
- H2BC5 (H2B clustered histone 5)
- FAM215A (family with sequence similarity 215 member A)
- FGFR3 (fibroblast growth factor receptor 3)
- AKT1 (AKT serine/threonine kinase 1)
- DUSP3 (dual specificity phosphatase 3)
- FCAR (Fc alpha receptor)
- APEH (acylaminoacyl-peptide hydrolase)
- EGFR (epidermal growth factor receptor)
- CREB1 (cAMP responsive element binding protein 1)
- BRIX1 (biogenesis of ribosomes BRX1)
- ATP6V1D (ATPase H+ transporting V1 subunit D)
- CDC42EP4 (CDC42 effector protein 4)
- GNAS (GNAS complex locus)
- CYLD (CYLD lysine 63 deubiquitinase)
- RAC2 (Rac family small GTPase 2)
- H2AC8 (H2A clustered histone 8)
- COMMD8 (COMM domain containing 8)
- KNL1 (kinetochore scaffold 1)
- BIRC2 (baculoviral IAP repeat containing 2)
- ATXN7L1 (ataxin 7 like 1)
- KIFBP (kinesin family binding protein)
- PPP2R5D (protein phosphatase 2 regulatory subunit B'delta)
- CDC16 (cell division cycle 16)
- PEBP1 (phosphatidylethanolamine binding protein 1)
- HNRNPH2 (heterogeneous nuclear ribonucleoprotein H2)
- CENPM (centromere protein M)
- ITIH3 (inter-alpha-trypsin inhibitor heavy chain 3)
- RPL23AP7 (ribosomal protein L23a pseudogene 7)
- ATP2C1 (ATPase secretory pathway Ca2+ transporting 1)
- PIGB (phosphatidylinositol glycan anchor biosynthesis class B)
- STAT5B (signal transducer and activator of transcription 5B)
- HAVCR1 (hepatitis A virus cellular receptor 1)
- GABRG2 (gamma-aminobutyric acid type A receptor subunit gamma2)
- KLF9 (KLF transcription factor 9)
- CDKN2D (cyclin dependent kinase inhibitor 2D)
- KNG1 (kininogen 1)
- BOP1 (BOP1 ribosomal biogenesis factor)
- ACTR5 (actin related protein 5)
- DYRK2 (dual specificity tyrosine phosphorylation regulated kinase 2)
- ANKRD2 (ankyrin repeat domain 2)
- HES1 (hes family bHLH transcription factor 1)
- HFE (homeostatic iron regulator)
- CD46 (CD46 molecule)
- CD1E (CD1e molecule)
- COL5A1 (collagen type V alpha 1 chain)
- ACTB (actin beta)
- TFDP1 (transcription factor Dp-1)
- ART3 (ADP-ribosyltransferase 3 (inactive))
- CHD7 (chromodomain helicase DNA binding protein 7)
- ASB1 (ankyrin repeat and SOCS box containing 1)
- ANXA3 (annexin A3)
- ADCY1 (adenylate cyclase 1)
- FUBP1 (far upstream element binding protein 1)
- GPLD1 (glycosylphosphatidylinositol specific phospholipase D1)
- ATP8B4 (ATPase phospholipid transporting 8B4 (putative))
- PHGDH (phosphoglycerate dehydrogenase)
- ASB8 (ankyrin repeat and SOCS box containing 8)
- LARP1 (La ribonucleoprotein 1, translational regulator)
- DEGS1 (delta 4-desaturase, sphingolipid 1)
- CLU (clusterin)
- GML (glycosylphosphatidylinositol anchored molecule like)
- HROB (homologous recombination factor with OB-fold)
- FKBP1A (FKBP prolyl isomerase 1A)
- GCAT (glycine C-acetyltransferase)
- ITGB5 (integrin subunit beta 5)
- DMAC2 (distal membrane arm assembly component 2)
- C5 (complement C5)
- BABAM2 (BRISC and BRCA1 A complex member 2)
- OXCT1 (3-oxoacid CoA-transferase 1)
- BCAR3 (BCAR3 adaptor protein, NSP family member)
- ZC2HC1C (zinc finger C2HC-type containing 1C)
- GK (glycerol kinase)
- MARCKS (myristoylated alanine rich protein kinase C substrate)
- GJA5 (gap junction protein alpha 5)
- ARHGAP19 (Rho GTPase activating protein 19)
- CAPN10 (calpain 10)
- HAX1 (HCLS1 associated protein X-1)
- CCND2 (cyclin D2)
- ITSN1 (intersectin 1)
- ARHGAP22 (Rho GTPase activating protein 22)
- AGK (acylglycerol kinase)
- ADPRH (ADP-ribosylarginine hydrolase)
- LINC00574 (long independently transcribed non-coding RNA 574)
- GRN (granulin precursor)
- CEP72 (centrosomal protein 72)
- DTNA (dystrobrevin alpha)
- ANKLE2 (ankyrin repeat and LEM domain containing 2)
- CRBN (cereblon)
- GRK6 (G protein-coupled receptor kinase 6)
- PTPN1 (protein tyrosine phosphatase non-receptor type 1)
- GPRASP3 (G protein-coupled receptor associated sorting protein family member 3)
- AK2 (adenylate kinase 2)
- KRT10 (keratin 10)
- MYL9 (myosin light chain 9)
- HTR5A (5-hydroxytryptamine receptor 5A)
- BNC1 (basonuclin zinc finger protein 1)
- FXYD3 (FXYD domain containing ion transport regulator 3)
- COL10A1 (collagen type X alpha 1 chain)
- DLD (dihydrolipoamide dehydrogenase)
- EBP (EBP cholestenol delta-isomerase)
